CPC016 SKB 24H-sr 142948-10.0
Homo sapiens, Enrichr library LINCS L1000 Chem Pert

Set type: genes differentially expressed after treatment with a drug or compound
Resource: https://clue.io/

Up-regulated or higher (91):
ACO2, ACOX1, ADCK2, ADK, AKAP13, AKTIP, ALG8, ALPK1, ALPP, APOOL, ARFRP1, ATAD2, ATP2B4, ATP6V0E1, BID, BMP15, BOP1, BRAP, BRCA2, BRD3OS, CALCRL, CALU, CASKIN2, CBFA2T2, CCL5,
CENPN, CEP72, CHAT, CTTN, DNPH1, DPY19L2P2, DR1, DUSP7, DYRK2, EML4, EPS8, EPS8L1, FBLN1, FZD1, G6PC2, GABBR2, GATA3, GCAT, GH1, GML, GOLGA1, GUF1, HAB1, HFE, IGFBP1,
IL17RC, INHBE, IRF5, ITGA7, ITGB3, KAT7, KHDRBS3, KNG1, KNOP1, KRT5, L1CAM, LARP1, LILRB3, LIMCH1, LIMK2, MRPL24, MYBL2, NFIB, NFX1, NOX4, NPAS1, NPBWR2, NR2E3, NR2F6, NRG1,
PMP22, PMPCA, PNLIPRP2, PRY, PTPN6, PTPRJ, PVR, RAB27A, RARB, SMARCC1, ST3GAL6, TBC1D16, TM4SF1, TOX4, TP53BP1, ZNF10

Down-regulated or lower (91):
AKAP13, ANKRA2, APEH, ARHGEF2, ARL4C, ARMH3, BECN1, BEX4, BGN, BSPRY, C1orf56, C5, CARTPT, CBL, CBX8, CCT8, CD320, CD7, CDC40, CEBPB, CEP43, CETN3, CFAP68, CHM, CHST3,
CLDN18, COL6A3, COPE, COX6B1, COX8A, CRYZ, CSNK1E, CTNNAL1, CTSD, CTSE, CUL4B, DCHS1, DCTN1, DFFB, DMPK, DNM1L, DRAP1, DUSP4, EHD2, EIF5B, ELAVL1, ENOPH1, ESR1, ETAA1, FBN1,
FBXO9, FCER1G, FERMT2, FUBP1, GATA3, GBE1, GDF10, GSTK1, HBB, HEMK1, HNF4A, HNRNPL, HSF4, ID2, IDH3G, IFT122, IGF2R, IL17RC, INVS, KEAP1, KLHL21, KYAT3, LDAH, LINC00574, LONP2,
MAGOHB, MAPK13, PCBD1, PIK3R3, PIN1, POLE2, PPP2R5D, PTN, PWP1, RNF34, SBSPON, TJAP1, TUBB6, WSB1, ZNF783, ZWINT
